Organism: Homo sapiens
Source: Enrichr library LINCS L1000 Chem Pert
Set type: genes differentially expressed after treatment with a drug or compound
Resource: https://clue.io/

Up-regulated or higher (97):
CD7, EHMT1, CCL17, PGM1, CCL5, CDH17, KAT8, DLEC1, GNL3L, CDK16, PKLR, HNRNPH2, COPZ1, ALPK1, NAXD, ADAMTS7, TIPARP, CMKLR1, NOTCH1, DCAF6, EPOR, FAH, CD207, ALDH7A1, BTD,
CSNK1A1, DPYD, CSF2RA, CIRBP, RREB1, HLA-DRA, LAMP2, C6orf47, KLHL26, AGER, TMEM230, ARID4B, DSG2, ARHGEF3, APMAP, DSCR4, ALG12, FOXC2, ADCY2, CALU, REEP4, EPB41L1, MICALL1, POLB, CBLL1,
ASPH, CCL19, BCKDHB, GULP1, BIRC3, HSD17B12, APBA1, CTF1, RAP1GAP, ADSS2, ZNF407, ARHGAP28, ITFG2, EDA, AURKA, C1orf35, ARHGAP22, SPICE1, ADH5, GYS1, NR3C1, ATP2B3, CARMIL1, CDC14B, ASAP3,
GYG2, E2F2, C5, BMP10, PRUNE1, PLEKHH3, PKIG, APOE, IGHM, CGREF1, EI24, ZNF512B, NPEPL1, DENR, CILP, DBH, CA12, FLAD1, ENPP1, TSPAN3, ASB8, TGFB2

Down-regulated or lower (21):
EED, RFX5, CSPG5, ERBB3, AAGAB, ITPR2, PPP2R5D, IDUA, PTPRK, HERC6, ZSCAN32, GAA, AXIN1, ADA, MPP3, DYNC1LI1, CHML, SYK, ITGA10, NRG1, ASGR2

Gene set: CPC019 HA1E 6H-BRD-K35424586-10.0
